Organism: Homo sapiens
Source: Enrichr library RummaGEO DrugPerturbations 2025 (part 1 of 2)
Set type: genes differentially expressed after treatment with a drug or compound
Resource: https://rummageo.com/

Up-regulated or higher (1664):
AAAS AATF ABCA13 ABCA2 ABCB1 ABCB4 ABCB9 ABCC4 ABCF2 ABHD11 ABHD12 ABHD14B ABHD15 ABRAXAS1 ABTB2 ACOX2 ACP2 ACP6 ACSS1 ACTN4 ACTR3B ACVR2B ACY1 ADAM17 ADAM22
ADAMTS15 ADAMTS16 ADAMTSL1 ADAMTSL4 ADAP1 ADCY6 ADGRE5 ADIG ADISSP ADORA1 ADORA2B ADPRHL1 AFAP1 AGAP3 AGPAT5 AGPS AGRN AHR AHRR AIF1L AJUBA AK1 AK4 AKAP1 AKAP13
AKIRIN2 AKR1B1 ALDH3A2 ALDH3B1 ALG3 ALKBH2 ALKBH8 AMIGO2 AMOTL1 ANAPC16 ANGPTL2 ANK3 ANKEF1 ANKRD13B ANKS6 ANO6 ANTXR2 ANXA1 ANXA2 AP1S1 AP2A2 API5 APMAP APOBEC3B APOL6
APP ARAF ARAP2 ARF3 ARF5 ARFGAP2 ARHGAP1 ARHGAP12 ARHGAP22 ARHGAP23 ARHGAP26 ARHGAP29 ARHGEF28 ARHGEF4 ARL2 ARSI ARSJ ARSL ASB13 ASCC2 ASF1A ASIC1 ASNS ASPH ATAD5
ATF3 ATF4 ATF7 ATG13 ATG9A ATL2 ATP1B1 ATP5MC2 ATRIP ATXN1 ATXN7L2 AVEN AXL AZGP1 B3GAT3 B4GALNT3 B4GALNT4 B4GALT1 B4GALT2 BACE1 BAG1 BANF1 BCAM BCAT1 BCAT2
BCKDHA BCL7B BCL9L BEND6 BEX2 BFSP1 BICD1 BIN1 BLACAT1 BMAL2 BMF BMP1 BMP6 BNIP3 BRAT1 BRD3 BRIP1 BRIX1 BTBD2 BTG1 BUD23 BZW2 C11orf68 C11orf98 C17orf75
C1orf174 C2orf81 C7orf57 CABIN1 CACNA2D1 CACNA2D3 CACNB3 CADM1 CADPS CALD1 CALHM2 CAMK1 CAMK1D CAMKK1 CAMTA1 CAPN2 CAPRIN1 CARD10 CARD16 CARM1 CARS1 CATSPER1 CAV1 CAV2 CAVIN1
CAVIN3 CBX2 CBX5 CCAR2 CCDC102B CCDC106 CCDC12 CCDC169-SOHLH2 CCDC50 CCDC6 CCDC71 CCDC74A CCDC77 CCDC85B CCL2 CCN3 CCNI CCNT1 CCT5 CCZ1B CD109 CD151 CD163L1 CD44 CD55
CD59 CD74 CD9 CD96 CDC123 CDC42EP1 CDC42EP3 CDC42EP4 CDCA5 CDCA7L CDH13 CDH19 CDH2 CDK14 CDK16 CDK18 CDKL1 CDKL5 CDKN2A CDKN2B CDR2L CEBPB CELF1 CELSR2 CELSR3
CEMIP2 CEND1 CENPB CENPS-CORT CERCAM CERS2 CFAP263 CFAP418 CFH CGAS CGREF1 CHADL CHEK2 CHRM3 CHST1 CHST12 CHST14 CHST3 CHTOP CIDEB CIITA CISD3 CKAP4 CKB CLDN4
CLMP CLN5 CLN6 CLPTM1L CLSTN1 CLU CMTM3 CMTM7 CMTM8 CNKSR3 CNN3 CNNM3 CNOT12 CNOT2 CNPY2 CNPY3 COA1 COG5 COL11A1 COL12A1 COL18A1 COL4A1 COL4A2 COL5A1 COL6A1
COL6A2 COL8A1 COLEC10 COLEC12 COLGALT1 COMTD1 COPS6 COPZ1 COQ8A COX19 CPAP CPSF4 CRACR2A CRAT CREB3L2 CREB5 CRIM1 CRISPLD2 CRLF1 CRYBG1 CS CSDE1 CSGALNACT1 CSNK1E CSNK2A2
CSRNP1 CSRP2 CST3 CSTF3 CTBP1 CTDSP1 CTDSP2 CTNNAL1 CTSB CTSC CUEDC1 CYB561 CYB5R2 CYB5R4 CYP26B1 CYP27C1 CYP2R1 DAGLB DALRD3 DAND5 DAZAP1 DBNDD1 DCAF1 DCBLD1 DCBLD2
DCLK2 DCPS DDAH1 DDIT4 DDR1 DDTL DDX54 DDX56 DEAF1 DENND11 DENND1A DENND5A DEPTOR DESI2 DFFA DGAT2 DGKZ DHX30 DIS3 DISP1 DIXDC1 DKC1 DKK3 DLAT DLX5
DMAC1 DMTN DNAAF5 DNAH5 DNAH9 DNAJB12 DNAJC14 DNAJC21 DNAJC6 DNPEP DNPH1 DNTTIP1 DOCK5 DPAGT1 DPF2 DPH5 DPM2 DPY19L1 DPYSL2 DPYSL3 DRAP1 DRD2 DROSHA DSPP DTD1
DTWD1 DUSP16 DUSP2 DUSP7 DUSP8 DUT DVL1 E2F7 EBF1 EBF3 EBF4 EBPL ECE1 ECHS1 EDIL3 EEF1AKMT1 EEF1B2 EEF1G EEF2 EEIG1 EFNA1 EFNB2 EGR3 EHBP1L1 EHD2
EHMT2 EID1 EIF2A EIF2AK1 EIF2AK4 EIF3B EIF3D EIF3J EIF3M EIF4B EIF4G1 EIF4H ELF4 ELMOD1 ELOVL4 ELOVL6 ELP2 ELP3 EMC4 EMILIN1 EML1 EML3 EN2 ENG ENO1
ENTR1 ENTREP3 EPB41L2 EPHA2 EPHB3 EPHB4 EPHX1 EPOP EPS8L2 ERBB2 ERBB3 ERP29 ERRFI1 ERVMER34-1 ESD ESPL1 ESPN ESYT1 ETF1 ETFB EWSR1 EXOSC2 EXOSC3 EXOSC5 EXOSC8
EXT2 EZR FABP6 FAHD2B FAM107B FAM111B FAM131A FAM133A FAM149B1 FAM171A1 FAM184B FAM20C FAM216A FAM3C FAM81A FANCG FARSB FAT4 FBH1 FBLN7 FBXL20 FBXL3 FBXO3 FBXO41 FBXW8
FEN1 FERMT1 FERMT3 FGF1 FGF13 FGF7 FGFR3 FGFRL1 FIBP FIGNL1 FIS1 FJX1 FKBP11 FKBP9 FLNB FLRT3 FLVCR2 FMC1-LUC7L2 FMNL3 FNDC4 FOSL1 FOSL2 FOXC1 FOXC2 FOXD2
FOXF1 FOXF2 FOXK1 FOXO3 FOXRED2 FRMD3 FRMD5 FRMD8 FSCN1 FSTL3 FTSJ1 FUBP1 FUCA2 FURIN FZD2 G0S2 G6PC3 GAA GALK1 GALNT15 GALP GANAB GAS2L1 GAS6 GATA6
GBP2 GDF11 GDI2 GFPT2 GHR GIT1 GLB1L2 GLI2 GLI3 GLIPR1 GLIS1 GLIS3 GLRB GLT8D1 GLYAT GMDS GMNN GNA12 GNAI2 GNB2 GNG11 GNG4 GNL3 GPAT2 GPAT3
GPC6 GPR153 GPR176 GPRC5A GPSM1 GPSM2 GRB10 GRIK5 GSAP GSTM1 GSTT1 GTF2H3 GTF2I GTF3A GTF3C5 GTPBP4 GUCD1 GUCY1A2 H2AX H3-3B H6PD HAUS6 HCN2 HDAC2 HDAC5
HDAC7 HDAC9 HDGF HEATR6 HEBP2 HECW2 HEG1 HIBADH HILPDA HINFP HIVEP3 HLA-B HLA-DMA HLA-DMB HLA-DPA1 HLA-DRA HLA-DRB3 HMBS HMGA1 HMGXB4 HNRNPA1 HNRNPD HOMER3 HORMAD1 HOXB9
HOXC10 HOXC11 HPCAL1 HRAS HRNR HTATIP2 HTR7 HYAL2 HYOU1 ICAM5 ICE2 ID1 IFI30 IFITM1 IFITM3 IFRD2 IFT20 IFT46 IGF2BP2 IGFBP6 IGSF9B IKZF4 IL11 IL31RA IL7
IL7R IMPA2 IMPDH1 IMPDH2 INF2 ING3 INO80 INTS15 INTU IQCE IRAK1 IRAK2 IRF1 ITGA3 ITGA5 ITGA6 ITGB4 ITGB8 ITM2B ITPA ITPR2 ITPRIP IVD JAG1 JAM3
JMJD8 JOSD1 JPH1 JPT1 JUN JUND KAT6B KATNB1 KAZALD1 KBTBD4 KBTBD6 KCNG1 KCNIP3 KCNMA1 KCNN4 KCTD14 KCTD17 KCTD9 KDSR KHDRBS3 KIAA1217 KIAA1671 KIAA2013 KICS2 KIF21A
KIF6 KLF11 KLF5 KLF6 KLHL23 KLHL4 KPNA7 KRABD3 KRT18 KRT7 KRT8 KRT80 KSR1 KYNU L1CAM L3HYPDH LAMA2 LAMB1 LAMB3 LAPTM5 LARP4B LARP6 LARS1 LASP1 LBR
LFNG LGALS1 LGALS12 LGALS3BP LGALS8 LGR4 LHX6 LIF LIMCH1 LIMK1 LINGO2 LMAN1 LMBR1 LMCD1 LMNA LMO4 LOC102724428 LOXL2 LRFN5 LRIG3 LRP1B LRP5 LRRC15 LRRC56 LRRC61
LRRC8D LSM5 LTA4H LTB4R LTBP1 LTBP3 LTBP4 LTBR LURAP1L LY6K LYAR LYPD1 LYRM4 LYSMD2 LZTS3 MACROD1 MAFK MAGEA3 MAGEC2 MAGEF1 MAGOHB MALSU1 MAML2 MAMLD1 MAN1B1
MANBAL MANSC1 MAP1B MAP3K4 MAP4 MAP4K5 MAPK6 MAPK8IP1 MAPKAPK3 MARCHF9 MARVELD1 MB21D2 MBD4 MCM10 MCM4 MCM5 MCM7 MCRS1 MDH2 MDK MED10 MED17 MED19 MEIS3 MELTF
MEN1 MEPCE METTL25B METTL26 METTL27 METTL2B MEX3A MFAP2 MFF MFSD2A MGAM MGAT4B MGAT5B MICAL2 MID1IP1 MIF4GD MINDY4 MLKL MLLT3 MLLT6 MLXIP MMAB MMP11 MMP2 MN1
MOCOS MOGS MOSPD3 MPP3 MPST MRM2 MRPL23 MRPL36 MRPL45 MRPL48 MRPL51 MRPL57 MRPS16 MRPS2 MRPS24 MRPS27 MRPS31 MSRB3 MT1A MT1E MTA2 MTAP MTCH2 MTCL1 MTHFD1L
MTHFD2 MTURN MUSK MX2 MXD4 MXRA7 MXRA8 MYC MYCBP2 MYEOV MYG1 MYH9 MYL6B MYLK MYLK4 MYORG MYPN MYRF MZT2A NAA80 NAAA NABP2 NACA NADK NADK2
NAP1L1 NAT10 NBPF10 NCAPG2 NCBP2 NCKIPSD NCOR2 NCR3LG1 NCS1 NDUFAF1 NDUFAF3 NDUFB2 NDUFS2 NDUFS3 NECTIN1 NEDD4 NEDD9 NELFB NES NEXN NF2 NFE2L3 NFIB NFIX NGFR
NHERF2 NIBAN2 NID1 NIPAL3 NIPSNAP1 NKX2-5 NKX2-6 NKX3-1 NLE1 NLN NLRX1 NME3 NME7 NNT NOC2L NOD1 NOL4L NOL6 NOP16 NOTCH1 NPEPPS NPR2 NPRL3 NQO2 NR0B1
NR1H2 NR2F1 NREP NRM NRP1 NRSN2 NSMF NSUN2 NT5C NT5DC2 NT5E NTHL1 NUB1 NUDT1 NUP160 NUP205 NUP85 OAF OGDH OGFRL1 OLFML2A OPHN1 OPN4 ORAI2 ORMDL2
ORMDL3 OSBP2 OSBPL10 OSBPL5 OSBPL6 OSMR OXCT1 P2RX5 P2RX6 P2RY1 P3H3 P3H4 P4HTM PA2G4 PACSIN3 PALS2 PAN3 PANX2 PAPPA PAQR3 PAQR5 PARP12 PARP4 PARP8 PATZ1
PAWR PAXIP1 PCBP2 PCDH18 PCDHB11 PCNX2 PCNX3 PCOLCE PCOLCE2 PDAP1 PDCD11 PDCD2 PDCD6 PDE1C PDE4A PDGFC PDGFRB PDIA4 PDLIM1 PDLIM2 PDLIM4 PDXP PEG10 PELI1 PERP
PES1 PFAS PFDN2 PFKFB3 PFKM PFKP PGM2L1 PGM3 PGM5 PHB2 PHETA2 PHF10 PHF11 PHF13 PHF21B PHF3 PHGDH PHLDA2 PHLDB2 PI4KA PIBF1 PIEZO2 PIGO PIGS PIGW
PIH1D1 PIM3 PIP4K2B PITPNB PITPNM2 PITRM1 PKIA PKN1 PKN2 PKP3 PLA2G4A PLAUR PLCD3 PLCE1 PLEKHG1 PLEKHN1 PLOD1 PLOD3 PLP2 PLPP4 PLSCR3 PM20D1 PMAIP1 PMEPA1 PMS2
PODXL PODXL2 POGLUT3 POLD2 POLD3 POLDIP2 POLE4 POLR1D POLR1G POLR2G POLR2H POLR3H POM121 POM121C POMT2 POMZP3 POP7 POPDC3 PORCN POTEF PPA1 PPIF PPM1E PPME1 PPP1R18
PPP1R35 PPP2R1B PPP2R2A PPTC7 PPY PRAF2 PRDM4 PRDX2 PRELID3A PRKAA1 PRKACB PRKAG1 PRKAG2 PRKAR2B PRKCA PRKG1 PRMT1 PRMT2IP PRMT5 PRMT6 PROCR PRPF38B PRR13 PRR16 PRSS12
PRSS23 PRUNE2 PSAT1 PSD3 PSMB9 PSMC3IP PSMF1 PSMG3 PSMG4 PSPH PTER PTGER2 PTGES PTGES2 PTGFR PTGR2 PTHLH PTMS PTPMT1 PTPN12 PTPRA PTPRE PTPRH PTPRK PTPRZ1
PTS PUS1 PUS7 PUS7L PUSL1 PVR PYGB PYM1 QARS1 QKI QNG1 QRICH1 QSER1 QSOX2 RAB27B RAB31 RAB40A RAB7B RAB8B RABL3 RAC2 RAD51C RAI1 RANGAP1 RAP1A
RAP1GAP2 RAPH1 RARA RARG RASA4 RASD2 RASIP1 RASL10B RASL11B RASSF1 RBFA RBFOX2 RBL1 RBM15B RBM17 RBM20 RBMXL1 RCC1L RCN1 RCN3 RDH10 REEP4 RELA REPIN1 REXO4
RFC5 RFFL RFX5 RGS14 RGS16 RGS17 RHBDD2 RHBDD3 RHOBTB1 RHOC RHOG RICTOR RILPL2 RIN2 RIOK3 RIOX2 RITA1 RNASEH1 RNASEH2B RNASET2 RNF157 RNF169 RNF214 RNF215 RNF216
RNF217 RNF24 RNF26 RNF41 RNPS1 ROBO1 RPAP3 RPF1 RPF2 RPL12 RPL13A RPL14 RPL17-C18orf32 RPL19 RPL21 RPL22 RPL23 RPL23A RPL27A RPL29 RPL34 RPL35A RPL36AL RPL37 RPL38
RPL5 RPL6 RPL7A RPL7L1 RPLP0 RPLP2 RPS13 RPS14 RPS25 RPS27A RPS6KA1 RPUSD4 RRAD RRAS RRAS2 RRM1 RRP12 RRP9 RRS1 RSAD1 RSL24D1 RTL10 RTL6 RTL8B RTN3
RUNX1 RUNX2 RWDD2B RXRA S100A10 S100A2 S100A3 S100A4 S100A6 S100A9 SAAL1 SAC3D1 SACK1G SACS SAMD11 SARM1 SART1 SATB2 SCAP SCARA3 SCARB1 SCARF2 SCRN1 SCUBE1 SDHA
SDK1 SEC14L2 SEC14L3 SEC61G SEH1L SEL1L3 SELENOH SELPLG SEMA3B SEMA3C SEMA6B SENP1 SEPHS1 SERGEF SERPINA5 SERPINB1 SERPINB6 SERPINE1 SERTAD4 SETD7 SFPQ SGMS1 SH2B2 SH2D4A SH3BGRL
SH3BGRL3 SH3BP1 SH3D19 SH3RF3 SHB SHISA2 SHISA5 SHISAL1 SIGMAR1 SIK3 SINHCAF SIPA1 SIPA1L1 SKIL SLAIN1 SLC10A3 SLC12A8 SLC13A3 SLC16A1 SLC16A7 SLC16A9 SLC19A1 SLC1A3 SLC1A5 SLC22A23
SLC22A4 SLC25A10 SLC25A19 SLC25A21 SLC25A22 SLC26A2 SLC27A4 SLC27A5 SLC29A1 SLC2A1 SLC2A12 SLC33A2 SLC35C1 SLC35D4 SLC35E4 SLC35F2 SLC36A4 SLC37A4 SLC38A2 SLC39A14 SLC45A3 SLC46A1 SLC48A1 SLC4A2 SLC6A15
SLC6A6 SLC6A9 SLC7A1 SLC7A11 SLC9A7 SLC9B2 SLCO4A1 SLFN11 SLFN12 SLPI SMAD3 SMAD4 SMAD7 SMARCB1 SMARCD1 SMARCD2 SMC5 SMIM11 SMIM44 SMOX SMUG1 SMURF1 SMURF2 SMYD5 SNAPC1
SNRNP48 SNRPA SNRPB SNRPF SNRPN SNX15 SOAT1 SOD3 SORBS3 SORD SOWAHC SOX12 SOX2 SPA17 SPATA13 SPATA17 SPECC1L SPOCK1 SPRYD3 SPTBN2 SRD5A1 SREBF1 SRI SRMS SRPRA
SRPX2 SRRD SRSF1 SRXN1 SS18L2 SSBP1 SSNA1 SSRP1 ST6GALNAC4 STAC2 STARD13 STC2 STEAP3 STK17A STK32B STMP1 STOML2 STON1 STPG1 STT3A STX1A STX2 STXBP4 SULF1 SULF2
SUMF2 SUN1 SUN2 SUPV3L1 SUV39H2 SYBU SYNCRIP SYNE1 SYNGR2 SYNJ2 SYTL5 TADA2A TAF15 TAF4B TAGLN2 TAPBP TARBP2 TARS1 TASOR TASOR2 TASP1 TBC1D8 TBX3 TBXAS1 TCAIM
TCEA3 TCF7 TCF7L1 TCF7L2 TCN2 TCP1 TDRD1 TEAD4 TENM3 TENT4A TFAP4 TFE3 TFPI TFR2 TGFA TGFB1 TGFB2 TGFBI THAP12 THAP7 THBS1 THOC5 THOC6 THRA THYN1
TIMCC TIMM17B TIMP1 TKFC TKT TLE3 TLE5 TLN2 TLR2 TLR4 TLR6 TM4SF1 TMBIM6 TMC7 TMED4 TMEM106C TMEM115 TMEM123 TMEM129 TMEM132A TMEM154 TMEM181 TMEM187 TMEM201 TMEM218
TMEM243 TMEM244 TMEM250 TMEM258 TMEM39B TMEM59L TMEM62 TMOD1 TMSB10 TMTC2 TMUB1 TMX2 TMX3 TNFAIP1 TNFAIP2 TNFRSF11B TNFRSF12A TNFRSF1A TNFRSF1B TNFRSF21 TNK2 TNNC1 TNNT1 TNPO3 TOMM34
TP53 TP53I13 TPBG TPCN1 TPGS2 TPST1 TPST2 TRAF1 TRAM2 TRAP1 TRAPPC4 TRDMT1 TRERF1 TRIB3 TRIM13 TRIM14 TRIM16 TRIM24 TRIM25 TRIM37 TRIM44 TRIM56 TRIM8 TRIOBP TRIP13
TRIP6 TRPM7 TRPS1 TRPV4 TRUB2 TSC22D1 TSKU TSLIG3B TSPAN5 TSPO TTC12 TTC17 TTC33 TTC39C TTC7A TTLL12 TUBA1A TUBA1C TUBA4A TWF2 TXN2 TXNDC5 TXNIP TXNRD1 TYSND1
U2AF1 UAP1 UBA1 UBAC1 UBAP1 UBAP2 UBE2H UBE2J2 UBE2L3 UBE2R2 UBE3C UBIAD1 UBL4A UBTF UCHL3 UCN UFM1 UGT8 UIMC1 UNC13C UNG UNK UPF2 USP11 USP13
USP15 USP19 USP42 USP6NL UTP20 UTP6 UXT VAMP4 VASP VCAN VCL VEGFC VEZF1 VGLL3 VGLL4 VIM VKORC1L1 VMP1 VPS26B VPS37B VPS51 VPS72 VPS8 WASF1 WBP4
WDFY2 WDR4 WDR5 WDR54 WDR70 WDR72 WDR74 WDR77 WEE1 WIPF1 WNT10B WRNIP1 XBP1 XPO5 XPOT XYLB YBX3 YDJC YES1 YWHAG YWHAH ZBED3 ZBTB12 ZBTB35 ZBTB38
ZBTB44 ZBTB47 ZBTB7A ZC3H10 ZCCHC24 ZCRB1 ZDHHC5 ZEB1 ZFHX4 ZFPL1 ZFPM1 ZFTA ZIC2 ZMAT5 ZMIZ1 ZMYM2 ZMYND11 ZNF202 ZNF207 ZNF212 ZNF280D ZNF282 ZNF292 ZNF365 ZNF385A
ZNF395 ZNF398 ZNF438 ZNF462 ZNF511 ZNF521 ZNF639 ZNF664 ZNF740 ZNHIT3 ZNHIT6 ZNRF3 ZYX ZZZ3

Down-regulated or lower (1722):
AARS1, AARS2, ABCD1, ABI1, ACADVL, ACBD3, ACO2, ACOT11, ACOT7, ACP5, ACSF2, ACSL1, ACSS2, ACTA2, ACTG1, ACTR2, ACVR1, ADAM23, ADAMTS10, ADAMTS17, ADAT1, ADD1, ADD3, ADGRG1, ADI1,
ADIPOR1, ADRA2A, ADRA2C, ADRM1, ADSS1, ADSS2, AEBP1, AEN, AFAP1L1, AFAP1L2, AFF3, AFF4, AGFG2, AGO4, AGPAT1, AIFM1, AKAP8L, AKIRIN1, AKR1A1, AKT1, ALCAM, ALDH1A1, ALDH1A3, ALDH2, ALDH4A1,
ALDH7A1, ALDH9A1, ALKBH7, ALS2, AMDHD2, AMFR, AMMECR1L, AMOT, ANGPT2, ANK2, ANKRD13C, ANKRD30B, ANKRD44, ANKRD46, ANKRD50, ANKRD54, ANKS1A, ANO1, ANO4, ANPEP, ANXA5, ANXA6, AP1G1, AP1S2, AP2A1,
AP3D1, AP3M2, AP5M1, APAF1, APBB1, APOBEC3H, APOC2, APOD, APOLD1, ARAP1, ARFGAP1, ARFGEF2, ARHGAP39, ARHGAP4, ARHGAP42, ARHGAP45, ARHGDIA, ARHGEF11, ARHGEF16, ARHGEF17, ARHGEF18, ARHGEF5, ARID4A, ARL15, ARL6IP1,
ARL8A, ARL8B, ARMC5, ARMC9, ARMCX2, ARMCX3, ARMCX6, ARMH4, ARNT2, ARRB1, ARRDC4, ARTN, ARVCF, ASAH1, ASAP1, ASAP2, ASB7, ASB9, ASMTL, ASPNAT, ASRGL1, ATAD1, ATF5, ATG12, ATG14,
ATG4B, ATG4C, ATMIN, ATOH8, ATOSB, ATOX1, ATP10B, ATP1B3, ATP2A3, ATP6AP1, ATP6AP2, ATP6V0A1, ATP6V0C, ATP6V0D1, ATP6V0E1, ATP6V1A, ATP6V1B2, ATP6V1C1, ATP6V1D, ATP6V1G1, ATP6V1H, ATP7A, ATP7B, ATP8B2, AURKAIP1

Set: GSE213588 10 V 2 TRAMETINIB HUMAN
Study: GSE213588
